Organism: Homo sapiens
Source: Enrichr library RNA-Seq Disease Gene and Drug Signatures from GEO
Set type: genes differentially expressed between conditions of a GEO RNA-seq study
Resource: http://www.ncbi.nlm.nih.gov/geo/

Up-regulated or higher (498):
PSMC4, MAP4, CTNNA1, MYOF, MVP, COTL1, BLVRB, STRAP, CDKN1A, JUP, CYRIB, CAP1, ANXA7, EIF5, ANXA6, MT-ND4, CAPNS1, VAT1, GPI, DAP3, PSMA3, TMBIM6, UBE2K, TBCA, SMS,
PSMD11, OST4, LDLR, WDR1, ALDH2, KDM2A, NDUFB9, CLIC1, GNAI2, NAA20, CCNC, DPP9, BLMH, DDX3X, MAFG, JPT1, CCN1, MT-ND1, MTRNR2L1, CCDC47, CNN2, CAPZB, CDCP1, MOB1A, AREG,
AIFM2, ANKEF1, GARS1, PSMC1P1, PLS3, RANBP2, TUBA1B, NCKAP1, EPHA2, PSMB4, NME1, CHUK, EREG, AHNAK, UBE2Z, GBF1, ACADVL, SFN, WBP2, TUBB4B, SEC24D, NAA50, EZR, LGALS1, PSMB3,
OSGIN1, YWHAZ, SQSTM1, HADHA, PSMB2, SOD1, RAB5IF, ENSA, RAB10, CSNK1A1, SERPINB5, TNFRSF10B, VCF1, ECPAS, MTRNR2L8, PRKAR1A, GDF15, KIAA1191, MYH9, HIF1AN, GSTP1, RHOB, MAPK6, ACTB, CERS2,
VASP, PFN1, PFKP, GMFB, PPP1CB, CLU, TXN, S100A16, RTN4, CALM2, RHEB, HSPB8, BABAM1, DIP2C, LAMC2, FBXO2, OAT, FAF2, VMP1, KRT19, ANXA2, SUPT6H, THBS1, SSR1, SKP1,
IQGAP1, IPO7, PTGES3, PSMC6, MYADM, REXO2, GHITM, NFE2L1, PIR, PRDX5, PSME4, IDE, ENO1, TMSB10, PPP2CB, GCLM, PSMD6, ATP6V1E1, NQO1, UBR3, KIF1B, PVR, IARS1, B2M, USP14,
EIF1, UPP1, S100A10, C6orf62, LAMB3, HSPB1, MSRB1, TUBA1C, NDRG1, ATL3, MAP1LC3B, BCAP31, EIF2A, GCLC, RAD23B, SHC1, PRDX1, SH3BGRL3, TAGLN2, BCL9L, GLA, GPRC5A, AMZ2, KIF5B, LGALS8,
ACTN1, PSMD8, ACTR3, HMGA2, MT-ND6, LAMC1, ATP6V1A, CTSB, YWHAB, PSMD4, LRP10, UBE4B, HMGA1, ANXA5, WNK1, TKT, CHMP2B, UBASH3B, GAPDH, RAC1, CSDE1, SCPEP1, HTATIP2, SPINT2, ACO2,
CLDN4, VEZT, USP5, CLTC, MCFD2, ELOVL1, ANXA1, RCC1L, MYL6, YKT6, TMEM167A, CSTB, PDIA3, DDX1, KPNA2, HSPA1B, MGST1, SEM1, TPM3, PSMA1, NSFL1C, PHLDA2, CTSL, PFN2, SLC7A5,
PLAA, NXPE3, RPN2, SRPRA, FAM219A, ASPH, PARP4, CCNI, FTH1, FLNB, SEC23B, EIF6, TMX2, PCBP2, G6PD, RAB1A, HSD17B12, ATP2A2, PSMC2, UBR4, ARF4, RHOF, RTCA, IER3, UBC,
IDH1, LMNA, SEC13, ILK, CAPN2, HSP90B1, AK2, LAPTM4B, YWHAE, NIBAN2, CDC123, PCYT1A, ME1, PSMA7, COPB2, ARPC5, PSMA4, PGK1, PLEC, CLIP1, TPM4, NRAS, CDS2, TUBB6, ACOT13,
RHOC, NQO2, BAK1, FKBP1A, SH3GL1, DYNC1H1, RPS20, UBQLN1, PSMB7, PSMA5, RPLP0, MFSD12, ZFAND5, CD9, AP2B1, ARCN1, TMEM59, ARHGDIA, UBE3C, P4HB, RTN3, AC010970, SNX3, TXNL1, PAFAH1B2,
RRBP1, CHMP5, CALM1, MT-ND5, PSMD14, AP2S1, CTNND1, PSMB1, MDM2, ZYX, CFL1, GABARAPL1, MT-CYB, PHKB, FUCA2, PPIB, MICB, LIMA1, FLNA, HPCAL1, COPA, FLII, SLC9D1, KCTD5, PIP5K1A,
ANP32E, TFRC, S100A11, POMP, PPIA, SDC4, HSPA5, UBB, CAST, ACTR1A, CYP4F11, PSMD12, GLRX3, RIOK3, TNFRSF1A, PSMC1, TRAPPC1, NCOA4, TRMT112, LASP1, EEF1B2, TRIP12, HLA-C, TUBA1A, PTMS,
BSCL2, HSPA9, SLC7A11, AP3S1, PSMD2, CAPZA1, PELO, KLHL21, SLC16A3, PEA15, YBX3, EXOC5, GPAT3, SACK1H, PKM, CMPK1, LARP4, CTTN, IRAK1, VCL, UFD1, NRDC, SERINC1, FSCN1, EIF3I,
KCMF1, SEC23A, DYNLL2, TATDN1, TPT1, DCTN2, COPS3, EIF4A1, MAP1B, DNTTIP2, COXFA4, CTSD, H3-3B, TPM2, MAP2K3, ACTN4, RPS27A, PMAIP1, PSMD3, CD151, ATP6V0E1, MKNK2, CANX, CAPN1, BLOC1S2,
MCL1, REEP5, PSMD7, PAFAH1B1, S100A6, LGALS3BP, UHMK1, ABHD4, PSAP, KCTD20, PSMC5, SERINC3, VCP, ADGRE5, BAZ2A, HM13, NDUFAB1, SDHC, PSMC3, ACTR2, UBE2M, SPAG9, KCTD9, YME1L1, MSN,
SURF4, MMADHC, ABCE1, DIAPH1, PSMB6, ATP1B1, ADRM1, RPN1, SYTL3, PSMB5, ARPC2, SMURF2, CLTB, TMCO1, PERP, HARS1, CIB1, SLC1A5, BAG3, UBXN4, PLIN3, TALDO1, SRXN1, PSMD1, SLC20A1,
NRBP1, S100A14, RPS12, TXNRD1, ASNS, UNC45A, NPLOC4, WDR26, CD63, PSMA2, KPNA4, PSMA6, PSME3, FOSL1, SELENOT, NMT1, PROCR, SBDS, TPD52L2, AKAP12, LAMP2, PXN, CAVIN1, ALAS1, MYL12B,
GTF2F1, TMSB4X, TUBA4A, UBE2V1, HUWE1, ATP1A1, TMEM205, MTRNR2L12, SLC3A2, CCND1, RNF10, ATP6V1G1, COPS2, MYL9, GSR, EIF3D, EIF4G2, DSTN, ALDOA, IDS, GRB2, NPC1, ADAM9

Down-regulated or lower (498):
KHSRP, RPL9P8, SMARCD2, RPL27, CYB5B, TPX2, RPS3A, CACYBP, GPD2, HMGB3, RPS16, SOD2, RAC3, CDK2AP1, NHP2, USP39, LSM4, CS, RPL38, NCBP2, U2AF2, PHLDB2, MSI2, UBTF, MARCKSL1,
SF3B1, LMNB1, TUFM, JMJD8, RAD21, CARM1, RPS18, ANP32B, PPA1, EIF4A3, SLC29A1, RPS11, POLDIP2, NARS1, SAE1, COX7C, SF1, ILF2, DDB1, ANAPC5, RPL32, NPM3, MYC, RHOA, ACOT7,
EIF4H, ALYREF, PLXNB2, CHD4, RPL18, CCDC85C, SLC25A5, EPOP, IPO5, SUMO2, PSAT1, RPL8, CSE1L, TMEM97, HSBP1, FEN1, THAP12, RAN, SRSF2, HNRNPA1, WDR82, GPT2, CDK2, EIF3A, YY1,
CAPRIN1, ERRFI1, BRI3BP, PRDX3, SRSF6, MTAP, NEIL2, PHB1, MCM7, RANGAP1, SLBP, CYC1, EI24, MIF, DDX17, RPL35A, ACLY, DYNC2I2, CCNA2, MAPK1, RNPS1, CPOX, SLC25A10, SQLE, POLD2,
MEX3D, TMPO, SCD, PRMT1, CCAR2, C1QBP, RSL24D1, IFITM3, CD44, PHB2, HNRNPL, RPL23, TXNDC5, CALR, MSX1, NOP53, SORD, RRP1B, ICMT, NASP, TYMS, SYNCRIP, MRPL12, RBMX, RPL6,
WNT16, ATF4, BOP1, CCT7, CDK1, SLC38A1, GDI2, PMPCA, PGAM1, RPS6, SSRP1, XPO1, RPS17, HK2, PSIP1, CHTOP, RPS13, DAG1, EIF3E, EEF1D, RPL12, AFG3L2, MTHFD1, PLK1, RPL15,
PHGDH, CKB, PIMREG, PPP1R14B, SHMT2, PTMAP5, MT-CO1, HNRNPC, HMGB1, MYBL2, NSD2, TFDP1, KITLG, MPP7, SRSF1, HNRNPK, EIF4B, RPS3, ITPRID2, MDK, SF3B2, NACA, CYP24A1, MCM4, ZWINT,
CRABP2, NONO, HNRNPR, H1-10, NME2, RPL7, UNG, HNRNPF, DHX9, NOP56, H1-0, RPL17, NR2F1, CBFB, DCTPP1, RPL13A, MCM3, NUCLEOLIN, SRSF3, ARHGAP18, UHRF1, DBN1, HNRNPUL1, IVNS1ABP, KIF22,
ADGRF1, EIF2S3, CCNB2, MARCKS, RPL7L1, NUP62, CCT8, IGFBP2, EIF4A2, PRELID3B, FASN, APMAP, RPL3, SMARCC1, CPNE1, LMNB2, IER5L, SLC25A24, MCM6, CBX3, COX4I1, PM20D2, MBD3, MLLT6, HNRNPH1,
WRNIP1, PYCR1, UQCRH, HNRNPA3, SRSF7, NPEPPS, XRCC5, DHX15, ADISSP, STIP1, PEBP1, YWHAG, CCT2, TOMM40, MYO1B, MCM2, ZNF207, C8orf33, NUP188, PPFIBP1, TMEM123, C11orf58, EIF5A, RPS14, DDX39B,
HNRNPA0, OGFRL1, RPS15, RBM3, RCN1, SRRM2, RNF187, DHCR24, INTS14, AIF1L, GTF2I, EIF3B, MRPL42, RPL35, RPS27, SNRPB, RPS2, BIRC5, TOMM22, SERBP1, ANP32A, RPL34, MT1E, NPM1, RACK1,
RPL13, TUBB, SCRN1, EFHD2, CORO1C, SRPK1, GART, RCC2, RPS9, TRIM28, CAV1, RABL6, TCF3, ATAD2, RPA1, SRP14, HSPE1, CBX1, TRIR, KHDRBS1, DCBLD2, EEF2, CAD, DEK, CLUH,
SLC25A3, SAPCD2, ALDH18A1, ACTG1, SOX4, LDHA, NUSAP1, PPP1CA, PPIF, MAL2, APEX1, HNRNPDL, KDELR2, HSP90AA1, TSEN34, HMGB2, LSM14A, CDK6, SAFB, G3BP1, EIF3L, PDIA4, PRR13, DHCR7, ALDH1A3,
GPS1, COX5B, SLC1A3, H2AX, MALT1, HMGN2, LDHB, EPRS1, FAM3C, COL18A1, NT5DC2, FYTTD1, HSP90AB1, MAZ, PRKACB, CD164, TTLL12, CHPF, ATP5F1B, TRA2B, PAICS, PFKL, EWSR1, RPL41, HNRNPA2B1,
TRAF7, MT-ND2, GLUL, SLC25A39, GNPDA1, CTNNB1, RPL10A, MLEC, NUP210, RPS5, USP22, MALL, IMPDH2, GNL3, PTBP1, ATP5F1A, HNRNPU, RPL27A, CDC20, SKP2, CNBP, MATR3, RPL7A, STMN3, CNOT7,
RPL36, OAZ1, EEF1A1, RPS2P5, RPL28, PRPF19, CCT5, CACUL1, RPL21, STARD7, MCMBP, RPL22, TCF25, H2AZ1, HNRNPAB, PABPC1, FAT1, PDP1, RPL26, AHCY, SLC7A1, MT-CO3, ABLIM1, TRIM25, DDX46,
BZW2, CCNF, MAD2L1, MTHFD2, CIBAR1, NUCKS1, UBP1, SEPHS1, SMARCE1, BMP4, MTPN, CCDC85B, UBE2S, ILF3, MT-ND3, G3BP2, NCAPD2, HNRNPD, HSPA4, RPL19, TSN, RPL24, RPL29, UBE2G2, FUS,
CDK4, HNRNPM, TK1, HMGN1, PRRC2A, CCT6A, RPL11, EHF, AGPAT5, EIF1AX, GNB1, PPM1G, NAT10, H3-3A, TBC1D9B, RPS15A, MT-CO2, KRT18, CCNB1, SLC25A6, RBBP4, DNMT1, SUPT16H, SKI, RPS7,
DDX5, PEG10, DDX18, LY6E, KPNB1, PTTG1, THRAP3, TPI1, STMN1, BCLAF1, FKBP4, FBL, CPSF6, CDCA7, BLTP2, NTSR1, TOMM20, KDM1A, NUDT21, KRT8, FKBP5, RPS4X, RPL18A, SMARCA5, APEH,
TOP2A, SFPQ, YBX1, RPL5, CYCS, PUF60, SRP9, XRCC6, SET, ESD, NDC1, PLOD1, RPS29, CBX5, ID2, PSMD13, TRAP1, PRPS2, WDR3, TM4SF18, DDIT4, TAF15, RCC1

Set: PSMD13 HCT116 (8h) Knockdown GSE57871
Study: GSE57871
